Organism: Homo sapiens
Source: Enrichr library Sciplex Drug Perturbation Signatures 2025
Set type: genes differentially expressed after treatment with a drug or compound
Resource: https://jaspar.elixir.no/

Up-regulated or higher (499):
AAK1, ABCA3, ABCF2, ACADM, ACTG1, ACTN4, ACVR1, ADAMTS14, ADCY8, AGAP3, AKAP8, ANAPC10, ANKIB1, ANKRD11, ANTXR2, AP4E1, API5, ARHGEF2, ARID4B, ARIH1, ARL5A, ATL2, ATM, ATP13A3, ATP6V0B,
ATRX, BABAM2, BAZ1A, BAZ1B, BAZ2A, BAZ2B, BBX, BCAP29, BCR, BIRC6, BOP1, BRK1, BST2, BUB1, BUD23, CABIN1, CALN1, CALR, CALU, CAMKMT, CAVIN1, CCAR1, CCNT1, CDC16, CDC42,
CDC42BPA, CDH12, CDKAL1, CELSR2, CENPP, CEP350, CEP95, CHEK2, CHST11, CLASP2, CLIC1, CLINT1, CNNM2, CNOT4, COG3, COG5, COLGALT1, COPB1, CORO1C, COX4I1, CPED1, CRADD, CSNK1G3, CTCFL, CTDSPL2,
CUX1, DCAF16, DDX10, DDX42, DDX56, DEK, DEPDC1B, DGKH, DGLUCY, DHRS3, DHX30, DHX32, DIAPH1, DLAT, DLK1, DNAH14, DST, DYM, DYNC1H1, ECPAS, EDARADD, EDEM3, EEA1, EGLN1, EIF2AK4,
EIF3B, EIF3K, EIF4B, ELOA, EMC1, ENO1, EP400, EVL, EYA3, EZH2, FAM53C, FARS2, FBXO31, FBXW7, FGF13, FLNC, FNDC3B, FOSL1, FTH1, FTL, GABRG3, GAD1, GALNT2, GATA1, GATAD2A,
GATAD2B, GCLC, GGA1, GIT2, GNA12, GNAS, GNGT1, GPANK1, GPATCH8, GPR158, GRB2, GRIN2D, GSPT1, GTF2A2, GTF3C1, GTPBP4, HBG1, HEATR1, HECTD4, HEPH, HIBCH, HINT1, HM13, HMMR, HNRNPA2B1,
HNRNPD, HNRNPU, HS2ST1, HS3ST3A1, HSP90AB1, HSP90B1, HSPA4, HSPD1, HUWE1, HYOU1, IARS1, IDE, IGF2BP3, IGF2R, IL6ST, INTS1, IP6K1, IPO5, ITSN2, JRK, KAZN, KDM6A, KEL, KHDC4, KHDRBS1,
KIF13A, KIF21A, KIF2A, KLHL20, KLHL23, KPNA6, KRT19, LAMP1, LARP1, LMAN1, LMBR1, LONP1, LRBA, LRCH3, LRP8, LRPPRC, LRRC61, LYN, LYRM7, MACF1, MACROH2A1, MAGED1, MAN1A1, MAP1B, MAP3K2,
MAP3K20, MAP4, MAP4K3, MARCHF6, MARCHF7, MARCHF8, MARK4, MBOAT7, MBTD1, MED13L, MED15, MED6, MEF2C, MELK, MICAL2, MIDN, MIER1, MMS22L, MON2, MRPS15, MTHFD2, MYADM, MYL6B, MYO3B, NAMPT,
NCOA6, NDUFB2, NECTIN2, NELFCD, NEMP1, NIBAN2, NIPBL, NKTR, NLRP1, NMNAT1, NOL10, NOP58, NOSIP, NPLOC4, NSMAF, NSUN4, NSUN6, NUDT4, NUP214, NUP62, OLA1, ORAI2, OSBPL8, OXSR1, PABPC1,
PAFAH1B2, PARD3, PARD6B, PDCD6IP, PDIA3, PDIA6, PDLIM5, PEAK1, PFKFB4, PHGDH, PHIP, PIGU, PIK3C2A, PIP4K2A, PITRM1, PKN1, PLAGL1, PLEKHA5, PNKD, PNPT1, POLR3B, PPARGC1B, PPIA, PPM1G, PPP1R9B,
PPP4R2, PRAME, PRIM2, PRKAA1, PRKAR2A, PROC, PRPF40A, PRPF40B, PRR16, PRRC2C, PSMD5, PSME4, PTBP1, PTGES3, PTP4A2, PTPDC1, PTPRC, PUM3, PUS1, QPRT, QSER1, RAB22A, RAB3GAP1, RAB3GAP2, RABGAP1,
RABGAP1L, RACK1, RAD23A, RAD51B, RAI14, RANBP1, RAPGEF1, RB1CC1, RBBP6, RBFOX2, RBM12B, RBM6, RERE, RFX3, RHOBTB3, RIOK3, RIPOR3, RMND1, RNPS1, RPL11, RPL14, RPL15, RPL18, RPL19, RPL23A,
RPL27A, RPL32, RPL37A, RPL4, RPL5, RPL7, RPLP1, RPN2, RPS12, RPS13, RPS14, RPS16, RPS18, RPS2, RPS3, RPS5, RPS8, RRP1B, RSF1, RSL1D1, RSRP1, RTN3, SAMD1, SAMD8, SAP130,
SBF2, SBNO1, SCAF11, SCD, SCFD2, SCLT1, SCMH1, SCYL2, SELENOF, SELENOI, SERBP1, SET, SETD5, SETX, SF3B2, SFTPA2, SHTN1, SIL1, SIMC1, SIPA1L3, SKIC3, SLC19A1, SLC25A15, SLC25A17, SLC25A21,
SLC31A1, SLC33A1, SLC37A3, SLC38A2, SLC3A2, SLC4A2, SLC5A6, SLCO2B1, SLMAP, SMARCA4, SMARCC1, SMG6, SMIM44, SMIM8, SMURF2, SND1, SNW1, SNX29, SNX9, SORT1, SP3, SPAG9, SPPL2A, SPTA1, SQSTM1,
SRPK1, SRPK2, SRRM1, SRSF1, SSB, SSBP2, ST6GAL1, STAU1, STK40, STX3, SUPT16H, SYCP2L, TAB2, TAF1D, TASP1, TBC1D22B, TBC1D23, TBC1D31, TBPL1, TCERG1, TCOF1, TEAD3, TENT4A, TESK2, TEX10,
TEX15, TFB2M, TFPI, TFRC, TGFB1, TIAL1, TLK2, TM2D1, TMBIM6, TMCO1, TMEM170A, TMSB4X, TNFAIP8, TNFRSF1B, TNK2, TNPO1, TNRC6A, TOP2B, TOP3A, TOR1AIP2, TPMT, TPR, TRAK1, TRAPPC9, TRMU,
TRPC4AP, TSC22D2, TSEN2, TTC17, TTC28, TUBA1B, TXNL1, TXNRD1, UBE2N, UBR4, UBXN4, UFD1, UNC13D, UNK, UPF2, UQCC1, USP20, VAPB, VEPH1, VIM, VPS26A, VPS72, WDR4, WDR70, WDSUB1,
WDTC1, WNK1, WRN, XIAP, XPO6, XRCC6, XRRA1, YDJC, YWHAB, ZBTB20, ZFR, ZMIZ1, ZMYM4, ZNF106, ZNF124, ZNF281, ZNF586, ZNF644, ZNF714, ZNF787, ZNF800, ZNF83, ZNRF3, ZRANB3

Down-regulated or lower (499):
HMGCR, MTCL2, FAM13A, NRDC, SUMF2, AP1G1, CDIN1, WWOX, ABI1, ZNF212, TEFM, FRRS1, NFXL1, ZBTB38, SHLD1, GBE1, RFX7, LARP4, DSG2, NEB, STON2, CD46, ARK2N, SPPL3, NFAT5,
PTPN11, ANKRD12, ZMYM2, PUM1, ATG10, ZDHHC14, FAF2, ARFGEF1, SLC38A1, MTERF1, WDR7, PPP2R2A, MTPN, MLXIP, GLB1, PPP1R12A, RBBP4, FBXO28, LCORL, AATF, XPO5, GOLM2, DCHS2, PTRH2, SETD2,
NUP98, NEK1, HROB, DECR1, DNM2, NUSAP1, SLC35F2, CSMD1, HAUS6, KHSRP, BMP2K, ARHGAP5, SOS1, ASXL1, ARHGAP11B, FASTKD1, GARRE1, DAAM1, LARGE1, PKN2, HSD17B11, NCOA7, CERS6, PPP6R2, TAOK3,
PSPC1, RNF157, IGF2BP1, SCAMP2, FHIT, SREK1, MOB1B, ATF7IP2, MCM10, USP47, GPATCH2L, HSPG2, ILKAP, KRT18, ILRUN, ADGRV1, EIF2B3, PIAS1, SYAP1, SPG11, CLTCL1, MARCHF3, NACC1, PHTF1, BCAT1,
NUP210, PRELID2, SEC22C, UPF3A, NR6A1, SMCHD1, RORA, MRPS27, ITFG1, ANKRD27, RILPL1, TAF15, SLC23A1, EMSY, ZNF407, CBL, CEP83, HLTF, CENPU, HLCS, PAXIP1, RCC1, KIDINS220, DCAF6, GABRE,
LUZP1, H2BC11, OXCT1, HERPUD2, CCNY, CAP1, ST3GAL2, SIPA1L1, SAMD4B, ZNF282, SHPRH, DCAF10, RLF, PTPN7, MRE11, SLC35D4, PIBF1, EPB41, STEAP1B, SEL1L3, MARK3, VPS45, DBF4B, ST3GAL3, HP1BP3,
TAC4, TBCD, ELP6, FBH1, BCOR, AP3D1, SMARCA2, STRBP, XRN1, WDFY2, ARL15, SLC35E1, MAN1A2, DHX15, KLHL22, E2F3, CYRIB, ESRRB, PPM1H, WSB1, ZFX, RFX2, SORCS1, SH3BP5, VTA1,
PPP2R2D, PHTF2, UBA6, DNAJC1, CDC27, DHCR24, MEIS2, GFOD1, PPM1E, SEC24B, PELI1, RC3H1, FBXO42, MOSMO, PRKAR2B, UBE4A, ANXA11, HDLBP, ARB2A, SCAI, TUBGCP2, RANBP10, STXBP5, YEATS2, JARID2,
NMT1, RPSA, ATAD2, FDFT1, PCNP, RYBP, YTHDC1, SLC30A6, EIF4G3, ZKSCAN1, HYCC2, CLYBL, SLC7A11, UGGT2, FANCD2, THOC2, TYW1, POLH, PICALM, MYEOV, ARL8B, CASP8AP2, GSK3B, SYNJ2, SSBP3,
TIMP1, COP1, PPA2, CDCA2, UPF1, KIF20B, KIAA0319L, TMEM131, MYO1D, MCU, PSMD1, SLC25A37, WARS1, GDPD1, DLG1, TMOD3, PRKCA, ZNF652, CA8, GABRA3, NR2F6, RSBN1L, PIK3CB, ACBD6, CCDC88A,
RUNX1, SH2B3, PKN3, UBR1, FAM171A1, RHBDD2, CD58, P4HB, EHD4, TRIM33, NUDCD3, FANCI, TMEM245, TTC7B, ASAP1, TRAPPC8, MRPL16, MPHOSPH9, PKP4, MED27, EFTUD2, EPRS1, EIF3H, IMMP1L, TNIK,
UBE2E3, ENOSF1, SNRPD2, ANKRD23, MBOAT2, DNASE2, CLTC, CLASRP, FN1, KPNB1, LAPTM4A, HBE1, TRIM37, GTF3C2, GAB2, LEPROT, LTN1, AKAP11, FAM168A, MAP2K1, OGT, KIF3B, TMEM50B, CD44, TM9SF3,
EXOC6, TACC1, ARL13B, PDCD11, ZNF611, PITX1, POM121C, RB1, NETO2, NCALD, BIN3, TICRR, MYO9B, SREBF2, RAD9A, CTNNA1, MAML3, ITGB5, CDR2, AMBRA1, SAMSN1, XPC, ARHGAP18, P4HA1, TRRAP,
PLCL1, SEC24D, TMEM184C, TBL1XR1, CREBBP, PPP1R2, DYNC1LI2, USP24, UBE4B, FBXL13, FAM20B, COASY, IPO7, IPO9, PARD3B, MKLN1, MTF2, KANSL1, TRIM56, PDE3B, VAPA, MUSK, ATP2C1, RPL28, CCDC57,
RHOT1, DTL, STRIP2, SPRED1, NGLY1, PRMT7, ELOVL5, SLTM, NUMB, ATAD2B, VMP1, TIAM2, GRAP2, CFAP161, CDK13, KNTC1, POLA1, OPA3, RICTOR, EIF2S3, MTREX, POLR1B, TMCC1, RAB8B, PLEKHA8,
FRYL, MINDY2, TNFRSF10B, ADGRB3, TLN1, NARS2, RTN4, BNIP3L, GSE1, RNF10, XKR3, LSG1, COX7A2L, ANKRD13D, PSMD14, RNF8, RSRC1, ATP2A2, MBNL1, OSBPL9, ATP6V0E1, LONP2, TBC1D5, PSMA5, LIN28B,
ATP2A3, LOC112694756, CDC45, SLC2A3, CASS4, SCAF4, NSMCE2, SHOC2, OPHN1, FBXL20, ZNF207, PTGES2, R3HDM2, PTK2, RNGTT, KRIT1, TRIM5, CEP295, TAF2, ANK3, PUDP, CTSL, ACSL3, ALDH1A2, FAM193A,
SMYD3, REV3L, ADAM17, SRSF4, SHLD2, KDM5B, GPC5, STRN3, UTP6, ATG7, FDPS, NDE1, NMI, NMU, PTPRK, UTP4, PPP4R3A, KRT8, ACLY, UBAP2, AGPS, ITPR1, PLD3, USP15, LY6E,
SECISBP2, GOLGA4, MSH6, NIBAN1, POLR2J3, USP34, BTAF1, CENPK, ST8SIA6, CMIP, PRMT3, POLE2, SF3B3, DBT, DOCK8, ATP5F1B, CRPPA, ZFPM2, DDX6, ARID1B, UBA2, ELF2, UBR5, SAFB2, CKAP5,
NNT, MRRF, SQLE, RHEB, RREB1, THSD4, TADA3, NDFIP1, ITPA, SLC22A23, ITGA5, VPS29, BMPR2, ATP1B3, AVL9, ADCY7, COMMD10, TOP1, MDM4, MICU1, H3-3B, PLCB1, ZNF146, KLHDC10

Gene set: K562 THIOTEPA 1ΜM 24H
